Organism: Homo sapiens
Source: CM4AI KOLF21J CRISPRi Gene Perturbation Atlas, Harmonizome

Up-regulated genes (240):
ABCA4, ABCA5, ABCB11, ACOD1, ADAM18, ADH5, AGR2, AIF1L, AJUBA, ALOX5AP, ALOXE3, ANKIB1, APOH, AQP3, ARHGAP33, ASPA, ATF3, AVP, B3GALT4, BANF2, BCO1, BMX, BNC1, BRD10, BTNL8,
C10orf105, C19orf67, C1orf232, C22orf31, C9orf50, CATIP, CATSPERH, CCDC122, CCDC185, CD200R1, CD5, CDC20B, CDK10, CEACAM20, CEACAM8, CEBPZ, CFAP54, CH25H, CHIT1, CHRNB3, CIITA, CMTM5, CNGB1, CNTNAP4, COPZ2,
CRHBP, CRIP1, CRYBA1, CYP11A1, CYSRT1, DAW1, DGCR6, DLX3, DMRT1, DNAAF8, DR1, DUOXA1, DUSP29, DYRK1B, EMB, ENPP2, EOMES, ERICH2, ERICH6B, ERMN, ESR1, EVPLL, FAM90A26, FAM9B, FETUB,
FRK, FRMD1, GABRG1, GFM1, GNMT, GPR26, GPRC5D, GRAPL, GRXCR2, H2BW1, H2BW2, HSBP1L1, HSD3B2, IFNL2, INSYN1, ITGBL1, KIAA2012, KLF4, KLHL6, LCNL1, LHFPL7, LRRC10B, LRRC15, LRRC72, LY96,
LYZ, MAPK6, MARK2, MEIG1, MEPE, MINAR2, MOG, MPL, MS4A1, MS4A12, MS4A6E, MUC22, NANOS3, NDNF, NELL1, NETO2, NIM1K, NLRP10, NR4A2, NXPE2, ODF2L, OPRM1, OR14A16, OR14A2, OR2AJ1,
OR4D9, OR51I2, OR52P1, OR5B21, OXNAD1, P2RX2, P2RY2, PABPC1L2A, PAQR6, PCDHA13, PCDHA3, PCDHB10, PCDHB14, PCDHGB5, PDE7B, PFDN5, PGBDF, PHKB, PKD2, PKDREJ, PLAAT2, PLEKHM3, PLEKHO1, PLPP4, PLPP6,
PMIS2, PNMA8C, POSTN, PRDM12, PRR18, PRSS54, PSORS1C1, PTAFR, PTPN7, PTPRH, PUDP, PXMP4, R3HDML, RAB6D, RAX, RBM26, RERGL, RGS11, RGS22, RPL27A, RRM2B, RSPH1, S100G, SAMD15, SASH3,
SCN3A, SCNN1B, SGSH, SIDT1, SKP1, SLC26A9, SLC2A2, SLC30A2, SLC35G2, SLC35G3, SLC5A7, SLC8A3, SLC9A3, SPATA31G1, SPDEF, SPINT3, SPSB4, SREK1IP1, STING1, STK31, SYT15, TAOK2, TAS2R46, TBC1D23, TBXT,
TDG, TFEB, THUMPD2, TICAM1, TM4SF20, TM6SF1, TMC2, TMEM114, TMEM176B, TMEM184A, TMEM185B, TMEM229A, TMPRSS12, TNFRSF4, TNFSF10, TPPP, TRIM73, TRPM8, TSC22D3, TSGA13, TSPO2, TTBK1, TTC29, TYMP, UNC93A,
UNCX, USP28, VCX3A, VN1R1, VRK1, WFDC8, ZDBF2, ZNF441, ZNF492, ZNF503, ZNF546, ZNF563, ZNF593OS, ZNF804B, ZNF99

Silenced gene: ERGIC1
